Organism: Homo sapiens
Source: Enrichr library L1000 Kinase and GPCR Perturbations
Set type: genes differentially expressed after knockdown, knockout, mutation or overexpression of the named gene
Resource: https://clue.io/

Up-regulated or higher (300):
ABCB9, ABCG5, ACBD4, ACOT11, ACTB, ACTR8, ADGRB3, ADGRV1, AMELX, ANGEL2, ANKRD40CL, APBB1, APC2, APOBEC3C, ASIC2, ASMT, ATP10B, ATP4B, ATP5IF1, ATP6V1D, ATXN3, ATXN7L1, BAP1, C22orf46P, C5AR2,
CADM4, CAPN2, CARD10, CCDC144A, CCDC82, CDX2, CDYL, CEP135, CFAP70, CHAF1B, CLASP2, CLEC4M, COL7A1, CYB5R4, DCAF17, DDX18, DDX28, DDX42, DHX35, DIAPH3, DNASE2B, DRD4, DRG2, DUSP7, DYM,
EIF3L, ELK4, ELSPBP1, EPHB2, ERC1, ERCC3, EXOC7, EXOSC2, EXOSC9, F2RL3, FAM106A, FAM149B1, FAM186A, FAM86C1P, FAM90A1, FARS2, FASTKD2, FBXO22, FBXO4, FBXW10B, FKRP, FNTB, FOXC2, FOXD2, FOXD3,
FOXE3, FUBP3, FUT9, GADD45GIP1, GAPDH, GARNL3, GCGR, GCM2, GDF11, GMEB1, GMNN, GNG10, GNL3LP1, GOSR2, GP5, GPATCH4, GPATCH8, GPS2, GRIP1, GUCY1A2, H3C1, H4C1, HAND2, HEXA-AS1, HOXD9,
HS3ST3B1, HSPA14, HTR1E, IDUA, IGH, IGKV1D-8, IKBKE, IKZF1, IL10, IL1A, ITGB3, JAK3, JAKMIP2, KAT2A, KCNAB3, KCND1, KCNJ13, KCNK10, KHK, KIAA0485, KLF12, KRT35, KRTAP4-7, LAS1L, LCAT,
LGALS13, LGALS14, LIME1, LINC01711, LINS1, LOC100127886, LOC100134713, LOC155060, LOC284244, LOC400084, LOC647070, LPA, LRFN3, LRP1B, MAP3K7, MARS1, MBP, MC3R, MCMBP, METTL2B, MIA2, MICALL1, MLLT10, MRPS11, MTHFD2L,
MYH15, MYO7B, N4BP2L2-IT2, NAPG, NCLN, NDUFB2, NDUFB7, NEU2, NOL12, NSL1, NUBP1, NUDT6, NUMA1, NUP50, NUP54, NXF1, OCLM, OGG1, OR2F2, OR7A17, OR7C2, OTUD7B, PAGR1, PAK1, PAQR4,
PAX3, PBRM1, PCDH11Y, PCDHA2, PCNX1, PCSK6, PDLIM7, PFDN4, PGP, PHF14, PHLPP1, PIK3R4, PLA2G3, PLBD1, PLD1, PLP1, PMCHL1, PPARD, PPY2P, PRDM13, PRKCD, PROC, PROZ, PRPF18, PRSS53,
PSMB1, PSMC4, PSMD11, QKI, QTMAN, RAB28, RAB7A, RAD51B, RARS2, RBFOX2, RBM19, RDH8, RELB, RGS12, RHCG, RNFT1, RNGTT, RPAP3, RPS14, RRP9, SBF1, SELL, SEMA3F, SEMA4F, SENP7,
SERPINB13, SH3BP2, SLC15A1, SLC1A4, SLC25A1, SLC4A5, SLITRK3, SMAD4, SMG1, SMIM2, SMIM8, SMYD5, SNRNP25, SNX1, SNX29P2, SP2, SPDL1, SRPX2, SRRT, SSUH2, SSX3, SSX7, ST7, ST8SIA5, STAMBPL1,
STEAP1B, SUPT7L, TAF6, TAF6L, TAF7L, TAS2R8, TBR1, TEDC2, TFB1M, THTPA, TIMM8A, TKFC, TMEM238L, TNFRSF8, TOMM22, TOP3B, TP53AIP1, TPRKB, TRBC2, TRMT44, TRPM8, TSC2, TSEN2, TSPAN6, TTC31,
TTTY2, TUBG2, UFL1, UMPS, VEGFB, VEZF1, VIM, VKORC1, VPS37A, WDR25, WDR59, XCR1, XRCC6, XYLB, YIPF4, ZBTB14, ZBTB20, ZBTB39, ZCCHC4, ZNF205-AS1, ZNF234, ZNF337, ZNF358, ZNF362, ZNF771

Down-regulated or lower (300):
ACRV1, ADAM20, ADAM5, ADAMTS2, ADARB2, AKAP5, AKAP6, AMHR2, ANKS1B, ANP32CP, APOE, AQP2, ARHGAP35, ARHGEF15, ARHGEF16, ASS1, ATOSB, B3GALT1, BARX2, BAZ1B, BCL2, BFSP2, BNIP1, BPY2, C10orf95,
C3orf36, CACNG5, CANX, CATSPERG, CATSPERZ, CCKAR, CCL27, CCT8L2, CCZ1, CDH15, CDKL2, CDKL5, CFAP46, CGA, CHAT, CHRNA2, CHRNA4, CLDN11, CLDN9, CMA1, COA7, COL8A1, CPNE6, CPT2, CRKL,
CROCC, CRYGA, CSNK2B, CYLC1, CYLC2, DDAH1, DDR1-DT, DENND6B, DGCR11, DHFR, DLEC1, DNAAF1, DNAAF8, DNAH2, DNAJB4, DNAJC16, DRC4, DRD3, DUS2, DUSP13B, DUSP21, EFCAB6, EFNA2, EPHA5, ESR2,
EXTL1, EYA3, EZH1, FAF2, FAM120A, FAM182B, FAM66D, FANCA, FGF23, FGF6, FLJ11292, FNDC8, FOXP3, FRMD4B, FSCN3, GABARAPL3, GABRR2, GAS8-AS1, GDF5, GGTLC2, GIPR, GJA8, GJB4, GJD2, GLP1R,
GLRA2, GLS2, GNRHR, GPR135, GPR161, GPR21, GPR50, GPR75, GPT, GRK4, GSTT4, GTF2A1, GUCA1B, GUCY1B2, H2AP, H2BC15, H6PD, HDAC11, HEATR6, HLCS, HNRNPC, HOXB3, HTR7P1, HUWE1, IDH3G,
IGHG1, IKBKB, IL18BP, IL5RA, INSL6, IQCK, KANK3, KCNH6, KHDC4, KIAA1654, KIAA1661, KIR3DX1, KLHL18, KMT2D, KRTAP1-1, KRTAP5-9, KSR1, LDHAL6B, LENEP, LILRP2, LLPH, LMTK2, LOC100129648, LOC100131298, LOC100131825,
LOC100294145, LOC441601, LOC57399, LOC79999, LRTM1, LYL1, LZTS1, MAP1A, MAP3K10, MAP7D3, MARCHF5, MASP1, MBL1P, MEA1, MED13, MED31, MLLT1, MTHFR, MTOR, MYL3, NCKIPSD, NDOR1, NGB, NGDN, NRIP2,
OAZ3, OCM2, ODF1, OPN1SW, OR2B6, OR2H2, OR3A2, OR52A1, OSBPL10, PAMR1, PCDH1, PCDHA3, PCDHGA1, PDGFRB, PDHA2, PEAK1, PEX7, PHAF1, PHF8, PHLDB1, PHTF2, PIN1P1, PIWIL2, PKD2L1, PKD2L2,
PKLR, PLAA, PLAAT2, PLCB2, PLEKHM1, POU2F3, POU3F4, POU6F2, PPIL2, PPIL6, PPP1R37, PPP2R5A, PREX2, PRKAA2, PRKACG, PRPS1L1, PSG9, PSORS1C1, PSPN, PTK2B, PTPN21, QPCTL, RAX, RBMXL2, RCVRN,
RFX3, RNF32, RORB, RPGRIP1, RPL7, RPL9, RPN1, RPS3A, RPS6, RS1, RSPH14, S100A5, SART3, SBNO2, SCN2B, SCN7A, SLC19A4P, SLC6A7, SLC9A3, SMG7, SNED1, SPDEF, SPIN2A, SSTR1, ST7L,
ST8SIA2, ST8SIA3, STK11, STX2, SYCE1L, TAOK2, TAS2R7, TBX1, TBX6, TCEA2, TCF7L2, TCP10L3, TERF2IP, TEX28, TFAP4, TMC7, TMEM59L, TNK1, TNNI3K, TPT1, TRAPPC14, TRAPPC9, TRBV10-2, TRPC5, TSBP1,
TSSK1B, TUB, TUBA8, UBQLN3, UGDH, ULK4, USP2, VENTXP1, VPS53, WDR55, WNT6, XRCC1, ZFR2, ZIC4, ZKSCAN3, ZMYND10, ZNF197, ZNF286A, ZNF343, ZNF44, ZNF471, ZNF613, ZNF614, ZNF749, ZNF81

Gene set: IKBKB knockdown 96h HCC515
